Organism: Homo sapiens
Source: Harmonizome dataset CM4AI KOLF21J CRISPRi Gene Perturbation Atlas
Set type: gene perturbation
Association: gene-gene perturbation associations by differential expression of gene A following perturbation of gene B
Measurement: gene expression by RNA-seq

Increased expression (218):
SLC6A3, APOA2, CEP295NL, SIGLEC9, SSTR5, SPRR1B, ADGB, SFTPB, ABCG5, F7, PAX7, TKTL1, SLC26A9, MPEG1, SCN2B, PLIN1, TMEM176A, CAMP, PCDHB6, CASP4, ELSPBP1, C3orf22, GNAT3, HIC1, HES2,
NWD1, TMEM132C, PRSS21, SPDEF, G6PC2, PRG2, APOA5, MYL4, OVCH1, MS4A15, KIAA2012, PAEP, NEUROG3, GJA10, NUDT18, FOXJ1, LRRC63, TREML1, CLEC2A, SCPPPQ1, RAX2, ACER1, TNFSF8, LOC124901449, OR51M1,
CSAG1, RNF183, TAS1R2, TACR2, ST6GALNAC1, YIPF7, TEKTL1, EXOC1L, NOTCH2NLB, DEFB131B, GARIN1A, TOMT, TMEM275, STING1, EIF2S3B, NR0B1, CCR3, CDX2, FOXD1, RAB44, ACTL8, OR2A2, USH1G, NRN1, AKAP3,
FAM90A26, DTHD1, PRB2, TBX3, GZMM, TPTE, ZIC4, GOLGA7B, TMEM235, IL31RA, TUBA3D, PCDHB11, IL4I1, APOC2, TMEM132E, ZCCHC12, SERPINI2, SHOX2, RASL11A, PIP, NT5DC4, A3GALT2, ESAM, HTR1B, AGAP2,
ACSM5, DMRT1, RBBP8NL, NTSR2, KLK4, RBMXL2, TREH, TRIM55, SLC6A13, GLT1D1, ERICH6B, P2RY13, GET4, CCDC179, VWA7, CYSLTR1, IFI44, COMP, CST7, C8orf89, KLK13, PTGDR, TBC1D21, NUTM2A, MYADML2,
FAIM2, ETV3L, PRIMA1, CCNO, C22orf31, XCR1, PF4V1, GOLGA8N, IFITM10, KCNK15, ITGAL, LPA, GALNT5, CCNI2, SNTN, POTEE, PSG6, MLC1, SULT1C3, ZBED6, CD8B, HIGD2B, CTSS, OTOP2, NTN5,
SLC38A8, CDK15, GNMT, SNX31, NUDT17, FPR3, RPA3, GALNT10, C1orf115, IRX2, SLC25A40, LOC107985101, NPY5R, TMEM132B, ZNF844, RETREG3, IFT38, DIMT1, SYT15B, RAB1B, HMX3, OSBPL2, CACNG1, CDK16, IL3RA,
CNTN5, NOTCH4, ARHGEF10, FGF6, SPMAP2L, MPV17L2, SLC7A10, NEU1, SOX7, CUTC, MCRIP1, NDUFAF5, TMX4, LPP, PHYHD1, RNF208, NAGS, ZNF516, BTN2A1, EIF4E, SLC60A1, ZNF540, STIMATE, PIGU, OPTN,
MIER1, TTC31, ADGRE2, CREB3L4, CDH12, L3MBTL3, SELENON, VPS41, CGN, TRAPPC9, MAGED1, TRMT1L, GBF1, APOLD1, PPEF1, CA13, SEMA4D, ZBTB49

Decreased expression (106):
- RAMACL (RNA guanine-7 methyltransferase activating subunit like)
- ACTG2 (actin gamma 2, smooth muscle)
- CD19 (CD19 molecule)
- AIG1 (androgen induced 1)
- TCL1B (TCL1 family AKT coactivator B)
- XKR3 (XK related 3)
- ASB12 (ankyrin repeat and SOCS box containing 12)
- SNRNP25 (small nuclear ribonucleoprotein U11/U12 subunit 25)
- C9orf152 (chromosome 9 open reading frame 152)
- LCN10 (lipocalin 10)
- TMEM129 (transmembrane protein 129, E3 ubiquitin ligase)
- TMEM121 (transmembrane protein 121)
- PNLDC1 (PARN like ribonuclease domain containing exonuclease 1)
- RNASE6 (ribonuclease A family member 6)
- HIGD1C (HIG1 hypoxia inducible domain family member 1C)
- GJA9 (gap junction protein alpha 9)
- TAS2R5 (taste 2 receptor member 5)
- TEX46 (testis expressed 46)
- NSG2 (neuronal vesicle trafficking associated 2)
- STYXL2 (serine/threonine/tyrosine interacting like 2)
- TNFRSF11B (TNF receptor superfamily member 11b)
- CSGALNACT1 (chondroitin sulfate N-acetylgalactosaminyltransferase 1)
- ARMCX5-GPRASP2 (ARMCX5-GPRASP2 readthrough)
- BCO2 (beta-carotene oxygenase 2)
- TIMD4 (T cell immunoglobulin and mucin domain containing 4)
- SCN7A (sodium voltage-gated channel alpha subunit 7)
- ARHGEF38 (Rho guanine nucleotide exchange factor 38)
- MC1R (melanocortin 1 receptor)
- MSX1 (msh homeobox 1)
- PEX12 (peroxisomal biogenesis factor 12)
- PTPRN (protein tyrosine phosphatase receptor type N)
- C2CD2L (C2CD2 like)
- SYTL4 (synaptotagmin like 4)
- TRPM1 (transient receptor potential cation channel subfamily M member 1)
- RAD51AP1 (RAD51 associated protein 1)
- C11orf91 (chromosome 11 open reading frame 91)
- KCTD19 (potassium channel tetramerization domain containing 19)
- CTSF (cathepsin F)
- PCDHGA1 (protocadherin gamma subfamily A, 1)
- GOLGA8R (golgin A8 family member R)
- KLC2 (kinesin light chain 2)
- PRR15L (proline rich 15 like)
- FCRLB (Fc receptor like B)
- ZPBP (zona pellucida binding protein)
- TPPP3 (tubulin polymerization promoting protein family member 3)
- GFI1B (growth factor independent 1B transcriptional repressor)
- E2F4 (E2F transcription factor 4)
- PLK1 (polo like kinase 1)
- PLOD1 (procollagen-lysine,2-oxoglutarate 5-dioxygenase 1)
- TOGARAM1 (TOG array regulator of axonemal microtubules 1)
- PELP1 (proline, glutamate and leucine rich protein 1)
- SHFL (shiftless antiviral inhibitor of ribosomal frameshifting)
- IQUB (IQ motif and ubiquitin domain containing)
- DNAH2 (dynein axonemal heavy chain 2)
- ACACA (acetyl-CoA carboxylase alpha)
- ADI1 (acireductone dioxygenase 1)
- CIAO2B (cytosolic iron-sulfur assembly component 2B)
- TMA16 (translation machinery associated 16 homolog)
- SLC22A4 (solute carrier family 22 member 4)
- NDN (necdin, MAGE family member)
- TNPO1 (transportin 1)
- ZFP69 (ZFP69 zinc finger protein)
- MOV10 (Mov10 RNA helicase)
- ZBED8 (zinc finger BED-type containing 8)
- UBFD1 (ubiquitin family domain containing 1)
- WFS1 (wolframin ER transmembrane glycoprotein)
- RASA2 (RAS p21 protein activator 2)
- SAFB2 (scaffold attachment factor B2)
- CNTNAP5 (contactin associated protein family member 5)
- RCC1 (regulator of chromosome condensation 1)
- DHX15 (DEAH-box helicase 15)
- DPY30 (dpy-30 histone methyltransferase complex regulatory subunit)
- C2CD2 (C2 calcium dependent domain containing 2)
- LMBRD2 (LMBR1 domain containing 2)
- TVP23B (trans-golgi network vesicle protein 23 homolog B)
- IFNAR2 (interferon alpha and beta receptor subunit 2)
- SIAH2 (siah E3 ubiquitin protein ligase 2)
- ELMO3 (engulfment and cell motility 3)
- PPP2R5A (protein phosphatase 2 regulatory subunit B'alpha)
- AFF2 (ALF transcription elongation factor 2)
- POP4 (POP4 ribonuclease P/MRP subunit)
- PABPC1L2A (poly(A) binding protein cytoplasmic 1 like 2A)
- BEAN1 (brain expressed associated with NEDD4 1)
- PPIL2 (peptidylprolyl isomerase like 2)
- ABCC5 (ATP binding cassette subfamily C member 5)
- C19orf33 (chromosome 19 open reading frame 33)
- SIVA1 (SIVA1 apoptosis inducing factor)
- GCK (glucokinase)
- ARF5 (ARF GTPase 5)
- CC2D1B (coiled-coil and C2 domain containing 1B)
- SOX11 (SRY-box transcription factor 11)
- RIMS1 (regulating synaptic membrane exocytosis 1)
- TMLHE (trimethyllysine hydroxylase, epsilon)
- EED (embryonic ectoderm development)
- ZNF774 (zinc finger protein 774)
- WEE1 (WEE1 G2 checkpoint kinase)
- CWC15 (CWC15 spliceosome associated protein)
- ILK (integrin linked kinase)
- SYNC (syncoilin, intermediate filament protein)
- SYTL1 (synaptotagmin like 1)
- STARD13 (StAR related lipid transfer domain containing 13)
- ZNF428 (zinc finger protein 428)
- TMBIM4 (transmembrane BAX inhibitor motif containing 4)
- ISYNA1 (inositol-3-phosphate synthase 1)
- NCBP1 (nuclear cap binding protein subunit 1)
- YARS2 (tyrosyl-tRNA synthetase 2)

Gene list: CES2
carboxylesterase 2. This gene encodes a member of the carboxylesterase large family. The family members are responsible for the hydrolysis or transesterification of various xenobiotics, such as cocaine and heroin, and endogenous substrates with ester, thioester, or amide bonds. They may participate in fatty acyl and cholesterol ester metabolism, and may play a role in the blood-brain barrier system. The protein encoded by this gene is the major intestinal enzyme and functions in intestine drug clearance. Alternatively spliced transcript variants have been found for this gene.[provided by RefSeq, Oct 2010] (NCBI Entrez Gene Database, 8824)
